Gene list: ITPR2 knockdown 96h HT29
Species: Homo sapiens
Database: Enrichr library L1000 Kinase and GPCR Perturbations
Set type: genes differentially expressed after knockdown, knockout, mutation or overexpression of the named gene
Resource: https://clue.io/

Up-regulated or higher (300):
GRK1, GAS8-AS1, DOK3, PTRH2, VWA1, KRT84, INO80D, TBC1D22A, MTMR1, KCNIP2, ZNF41, PBX2, MC5R, IL19, NRTN, ZNF37BP, EIF2B5, GJA9, BAK1, GON4L, NMT1, EFR3B, CASP1, NLE1, CNR1,
RTEL1, STXBP5L, TSPAN15, FMO6P, IL21, GPR37L1, PKIG, CNTNAP3B, CCT8, EPN2, NR3C2, ACAD10, ULBP1, COQ4, GCDH, EYA3, IL1RAPL2, PIN1, RARB, SLC12A9, DRD2, ASMT, CD79A, PATZ1, LENEP,
KLF7, RFC1, SHOX, MOK, POLR2C, HNRNPUL1, CYP4A11, KLHL36, MAOA, CTSZ, TCF12, ALK, GABRA3, LOC339290, DHDDS, RIN3, HAND2-AS1, GPR6, P4HB, MKLN1, KIR2DL1, PKD2L2, SIL1, TRIP6, GMPPA,
SLC22A2, MAPK3, MROH7, TXNL4B, MTNR1A, PRR34, RPL13, CNTLN, GALT, LIAS, UST, KCND1, TNS1, SF3A2, PRDM13, KRT35, A4GNT, CHRNB3, SUCLG1, NOX3, KCNJ13, PRAMEF11, SH2B2, HDAC11, PRKAR1B,
LAMA4, MTMR8, ZBTB7C, DELE1, ZNF460, CCR3, RNF113A, MCM3AP, ERCC4, ACTA2, FBXL18, ABCC5, LORICRIN, RPAP1, NPPA, HCFC1, PCDHGA11, OR5I1, E2F2, SLC68A1, FAM53B, PTGER3, EXOSC5, KIF5C, PPP2R2B,
FAM120C, SPAG11B, ACSL6, ZSCAN2, PDK2, IL18R1, PNKP, PPP1R11, RREB1, TMPRSS5, SDHD, EPB41L4A, GATB, TIMM17A, GAST, UTP14A, TBL3, OR12D2, MT4, TAF6L, TULP1, ESRRA, VPS33A, MMP12, ADISSP,
FASLG, BORCS8, CNOT4, CMKLR2, SUMO4, GABRG3, NUP133, ANAPC2, ZC3H7A, PCDHA3, DBH, LOC440792, SYN3, AOC4P, IFI35, SPN, MEGF6, GSTM2, COLQ, TAS2R4, PRCP, DNAJC4, ERBB3, EPM2A, HLA-A,
TRAPPC2, ULK4, ACKR5, BTRC, EMILIN1, WDR77, CRYZL1, CSNK2A1, NEURL1, ADI1, ASIC1, LGALS13, MLST8, FGF22, TMEM223, MAPKAPK5-AS1, NABP2, FUT2, MAS1, PAPPA2, PVT1, AIP, MLXIPL, ZBED4, CFAP410,
MLNR, RORB, GART, SMARCD1, GSTM1, EPS8L3, SSX7, TRAF2, ZNF343, YIF1B, POLR2E, CEBPG, VILL, VRK3, RRS1, TET3, PMS2P4, NPY6RP, ZNF79, PRKAG2, LAS1L, MRPS12, SPTBN5, ASCL2, NCLN,
CACTIN, GNB1L, F2, WDR18, GAD2, ASPHD1, TXLNG, PRG4, HLCS, ENOX1, KCNG1, LTC4S, SNTG2, WDR25, ELL, KIAA1549L, TMEM186, CSRNP3, TWNK, BTNL2, PPFIBP2, ZBTB39, SLC5A4, RXFP3, CEACAM4,
APBA3, FTSJ1, R3HDM4, DCUN1D2, SBNO2, LOC257152, CEP152, SLC5A7, HECW1, VAC14, MAMLD1, TECPR2, DDX28, GNL3LP1, FARS2, SGTA, TRIT1, KCNK2, KCNJ9, TMBIM1, PAK5, MAP2K2, AQR, RPE, SP140L,
NOS1AP, POU2F1, TAF9B, MTSS2, AP4E1, USP5, YJU2, ANGEL2, NELL1, PSG9, CEACAM3, FASTKD4, RNF216, COL3A1, CHAT, BMS1, MMP3, WRN, ATP2B2, CD7, FGF12, COL21A1, SIGLEC5, PPARD, TRPA1

Down-regulated or lower (300):
ABCC2, ACAT1, ACAT2, ACSM3, ADAM20, ADRA1A, AFF1, AFF4, AFTPH, AGFG1, ALDOAP2, ALOX5, ANKRD12, ANKRD36BP2, AP4M1, APOBEC3B, ARFIP2, ARMC9, ASIC3, ASIP, ATAD2B, ATP6V0D1, B3GNT4, BCAP29, BCO1,
BFSP1, BICC1, C11orf58, C5orf15, CACNB3, CADM4, CASQ2, CCDC93, CCS, CCT8L2, CD3E, CD83, CDC25B, CDK19, CDK5R2, CDKN1C, CDKN2A-AS1, CDKN2B, CEMIP2, CEMP1, CEP250, CFAP74, CGGBP1, CHMP2A, CKAP2,
CMA1, CPNE7, CRISP1, CRYBA2, CRYGC, CUTA, CUZD1, CYLC1, CYP19A1, CYP7B1, DDX19A, DENND4C, DHRS12, DNAJB1, DNAJC8, DPF3, DPY19L1P1, DRC4, DTNB, DUOX1, DUX4L8, E2F1, ECE1, ECPAS, EDDM3A,
EEF1B2, EHMT2, EIF2B4, EIF5, EMC7, ENDOU, ENPP4, EPHA1, ESR1, FAM182A, FAM182B, FCN2, FGF6, FGF8, FHL2, FOXN2, FRS3, FUBP3, GCN1, GDF2, GPBP1L1, GRIN2D, GRK4, GRM1, GRN,
GSAP, GSTK1, H2AC15, H2AX, H2BC11, H2BC7, H4C8, HBQ1, HCFC2, HDAC7, HERC3, HIP1R, HLA-DMB, HNF1A, HOXA6, HP1BP3, HTR1D, HTR7P1, HYMAI, ICA1, IFNA6, IKBKE, ILK, INPP5E, INSL3,
IRF4, ITPR3, KCNA3, KCNQ4, KDM5B, KIF25, KIFC1, KIFC3, KLF8, KMT2A, KPNA1, LARGE1, LBX1, LDHA, LDHAL6B, LDHC, LGALS2, LHX5, LINC00342, LINC01711, LLGL1, LMTK2, LMX1B, LOC100287590, LOC145678,
LPAR2, LPIN1, LSR, LYPLA2P1, MBOAT7, MED4, METTL2B, MLL4, MPDZ, MPL, MPZL2, MRPS16, MSX2, MTO1, MYL7, MYT1L, NBPF10, NCBP3, NCOA3, NDST2, NDUFC2, NKAIN1, NLRP3, NOX5, NPC2,
NPHP4, NSF, NUP153, OAZ3, OCLM, ODAD2, OR52A1, OR7A5, OTUD7B, OXCT1, PCDHB13, PDZRN4, PEX7, PHIP, PIGH, PIH1D1, PIK3CB, PLEKHH3, PLEKHM2, PLXNB1, POLD3, POM121L9P, POPDC2, POU3F3, POU6F1,
PPM1G, PPP1R2C, PPP1R7, PPP2R3B, PREX2, PRPF4, PRPS1L1, PSMB1, PSMD9, PSPN, RAB3IL1, RBMS1, RC3H2, RDH16, RHOD, RIBC2, RIOK3, RMND5B, RPAIN, RPL19, RPL32, RPLP2, RPS15A, RYBP, S100PBP,
SCAND2P, SCMH1, SDK2, SEC13, SEC14L4, SEC24D, SEMA3B, SEMA4F, SEMA6C, SENP5, SFXN3, SLC25A20, SLC35F2, SLC4A1AP, SLCO5A1, SMOX, SMPD1, SOCS7, SOX30, SPACA1, STUB1, SULT1E1, SYNC, TARDBP, TBC1D19,
TBR1, TCEAL4, TDRD1, TEX10, TFEB, THTPA, TIPARP, TM2D1, TMED5, TMEM121, TMEM165, TMEM80, TNFRSF11B, TOMM34, TONSL, TRAF6, TRAFD1, TRIM52, TRPM3, TSKU, TSSK1B, TXNDC9, UBB, UBE2A, UBE2N,
UBE4B, UBR4, UBXN4, UCP3, UEVLD, UPF3B, USP33, USP34, UTF1, UXS1, VDAC2, VN1R1, VPS28, VWA7, WIPI2, WNT1, XPNPEP1, YWHAB, ZIC4, ZMYM4, ZNF212, ZNF22, ZNF365, ZNF821, ZSWIM1
